Organism: Mus musculus
Source: Enrichr library RNAseq Automatic GEO Signatures Mouse
Set type: genes differentially expressed between conditions of a GEO RNA-seq study

Up-regulated or higher (250):
Daxx, Zcchc2, Uchl1, Gpat3, Ppfibp2, Klf11, Il1a, Dusp8, Ifi203, Abhd17b, Sec24d, Arfgef3, H4c4, Ak4, Nfkbiz, Csrnp1, Tiparp, Zc3hav1, Gm6061, Fam133b, BC094916, Cited1, Tnfsf15, Maff, 4931440P22Rik,
Sec23a, Fbxo30, Rpl28-ps2, Gm10382, Gm44060, Sqstm1, Zfand5, Pck2, Riok3, Osgin2, Jag1, Gpt2, Il6, Ldlr, Manf, Tent4a, Ifi208, Usp14, H4c3, H3c6, Nampt, Gm14391, Ccl4, Plk2, Eid3,
Cish, Mfsd2a, Ifit1, Tmem72, Ppfibp1, Ero1a, Il1b, Oas2, Tgtp2, Cd9, Zfand2a, Osm, Gm12896, Rsrc2, Aars1, Dusp1, Cpeb2, Comp, Lipg, Mdm2, Ednrb, H2ac13, Hectd2, Yars1, H1f4,
Hcar2, Msh4, Phgdh, Prrg4, Isg20, Dnaja2, Ddit4, Gprc5a, Golim4, Rap2a, Setd3, Rdh11, Irgm2, Gm12895, Tars1, Asns, Flrt3, Fosl1, Coxfa4l3, Ifrd1, Cep85l, Irgm1, Dcbld2, Nfe2, C5ar1,
Sacs, Cxcl2, Slfn8, Slfn5, Ppp1r15b, Pdcd1, Slfn1, Txnrd1, Hmox1, Areg, Osbpl8, Ets2, Mx1, H2-Q10, Lilrb4b, Ccdc24, Cmpk2, H4c2, H2-T13, Cd69, Ptgr1, Adamts15, H4c9, Peli1, Chac1,
Ifi204, Acbd3, Tpp2, Cited2, Bcat1, Ifit3b, Gm17971, GM15662, H2ac20, Kcnh4, Ifna2, Cxcl10, Shmt2, Taf7, Dnajb4, AW011738, Ifnb1, Slc6a9, GM10491, Gm18301, Gclm, Mthfd2, Psat1, Kif2a, Utp14b,
Gm13323, Mx2, Cdv3-ps, Zfp599, Ppa1, Slc3a2, Ccrl2, Nars1, Acsl4, Acod1, H2-T5, Gars1, Vegfa, Ifi47, Gm20768, Gm13590, Isg15, Slc1a4, Cebpg, Cebpb, Slc7a2, Plod2, Ifit2, Gdf15, Gm6611,
Abtb2, Sstr5, Hmgcr, Cyp51, Mmp13, RP23-402O17.1, H4c18, Naa20, Egfr, Lrp12, Stk38l, Lars1, Pmp22, Rlf, Trib3, Maco1, Igtp, Sesn2, Slc7a5, Laptm4b, Rheb, Csn3, Frmd6, Insig1, Hbegf,
Wdr37, Lars2, Hif1a, Fhl2, Sars1, Calu, Sc5d, Rsad2, Ccdc167, Klf6, Mef2a, Uspl1, Eif2s2, Gm7008, Fth1, Ifi206, Siah2, Ugt1a5, Cdr2, Tnf, Msmo1, Hsf2, Mtrnr2l7, Map1lc3a, Ifit3,
Ifih1, Csdc2, H3c3, Cxcl11, Zcrb1, Inhba, Tbcel, Cars1, Tnfrsf10b, Tcp10a, Gm21769, Atf3, Rtp4, H3c1, Eif4ebp1, Ppp1r15a, Strc, Oasl1, Iars1, Ildr2, H3c11, Il1rn, Ptgs2, Gm12250, Aqp9

Down-regulated or lower (250):
Adam11, Ptprs, Pnpla7, Cyb561a3, Rxrb, Ccr2, Sulf2, Erlin1, Orai3, Klhdc10, Cyp27a1, Jtb, Ppt2, Arhgef6, Cpne1, Dnaaf3, Manba, Cirbp, Acox3, Cx3cr1, Pgghg, Zfp523, Nlgn2, Inpp5k, Tkfc,
Pdzd4, Rnf144b, Stn1, Uckl1, Bcl2l2, Mcoln1, H2-M3, Man2c1, Bpifb4, Nfam1, Tifab, Prkra, Calhm2, Pank2, Evl, Dpy19l1, Ap5s1, Hap1, Exosc5, Vps26c, Neurl3, Kmo, Bcl11a, Wbp1, Spns3,
Cyp4f13, Araf, St8sia6, Bin3, Sh3bp1, TAZ, Unc50, Arhgap9, Fgd2, Hes6, RP23-325D10.3, Eml3, Atp13a2, Cbx3-ps6, Mknk1, H2-M2, Kirrel3, Kmt5c, Ceacam16, Pisd-ps1, Zer1, Slc25a45, Pts, Tmem86b, Nudt6,
Fads1, Col20a1, Sgf29, Fbxo32, GM42688, Iqgap3, Pcyox1, Cyp4f37, Asf1b, Twf2, Coasy, H2-Eb2, Mbd3, Dus1l, Aagab, Smim5, Usp11, Rhobtb2, Dntt, Thtpa, Stx16, Lrrc45, Itga10, Pik3cg, Rtl5,
Endov, Coq9, Ppfia4, I830077J02Rik, Atraid, Trmu, Bin2, Snx15, Pgls, Neurl1b, Rnf5, Pram1, Fbxl20, Maz, Lmntd2, Fbxw4, Ntng2, Clec4a1, BC037034, Rnase6, Trim7, Hacl2, Rab43, Cyp7b1, Nadk,
Hsd3b7, Mpg, Myom1, Zfp512b, Mefv, Hlcs, Pdik1l, Bckdha, Pnck, Dynlt1f, Meaf6, Ndor1, Haus5, Dalrd3, Zfp710, Mlycd, Fam193b, Il13ra1, Gtf3a, Adamts10, Entpd4, Tspoap1, Cul9, Trim41, Hpgd,
Pde1b, Btbd2, Tmem86a, Ptger1, Wdr86, Myo1f, Cdk5rap3, Ccpg1, Rnf187, Tor4a, Slc2a4rg-ps, Kcnj10, Rab11fip4, N4bp2l1, Pced1a, Gpaa1, Polr3gl, Idua, Kctd17, Zfp414, Abcd1, Gnpat, Usf1, Rnf166, Gne,
Nceh1, Marveld1, Pycr2, Slc43a2, Ap5z1, Tnni3, Mecr, Txndc15, Cdk5, Cd300c, Ttll3, Naxd, AC149090.1, Gm19345, Sirpa, Rnf157, Klra17, Ndufa13, Arl6ip4, Slc35a1, Sh2b1, Unc93b1, Fgfbp3, Dpp4, Parp8,
Abcc3, Aldh16a1, Tlr11, Klhl17, Cyp4f16, Gm614, Sfi1, Habp4, Rab24, Tecr, Slc38a9, Ift122, Leng8, Rsph3a, Dus3l, Sclt1, Siglech, Klrd1, Fut7, Dtx3, Plxnb2, Tcf19, Naglu, Doc2g, Pgap6,
Mrpl38, Daglb, Slc12a9, Ppp6r2, Pacsin1, Fbxl6, Igbp1, Dna2, Klrb1b, Stx17, Klri1, Duxbl1, Foxj1, Rnf150, Csad, Or2m12, Wdr13, Nudt8, Lrrc56, Klri2, Cib1, Sigirr, Degs2, Ppm1m, Uvssa

Gene set: Surface Polysaccharides Bifidobacterium Induce GSE98947 1
Study: GSE98947
